Gene set: Econazole-43 mg/kg in Corn Oil-Rat-Liver-0.25d
Species: Rattus norvegicus
Database: Enrichr library DrugMatrix
Set type: genes differentially expressed in rat or human cells and tissues after a compound
Resource: https://ntp.niehs.nih.gov/drugmatrix/

Up-regulated or higher (333):
Rps3a, Plekhf1, Vipr1, Trnt1, Cldn3, Grm7, Vdr, Vamp4, Adora3, Inpp5d, Zfp354a, Cxcl16, P2rx2, Ap2b1, Jtb, Serpina3m, Hspb3, Akap6, Itih3, Rai14, Cyp2e1, Gdf15, Tnf, Abi1, Muc17,
Fn3k, Tmem141, Dapk1, Shmt2, Ctsl, Cxcl1, Pigu, Cyb5a, Hpn, Creb1, Tnfrsf8, Clcn1, Akr1d1, Fhl2, Sparc, Fam107a, Nrbp1, Zfp189, Ppm1f, Rrp7a, Tbc1d9b, Prpf19, LOC690257, Aanat, Sert1,
Sstr2, Asic3, Apc, Vamp1, Zranb3, Polg2, Spon2, RGD1564906, Rps7-ps20, Cspg4, C9h2orf69, Tmem223, Nlgn2, Clec4f, Adora1, Bach1, Sdc2, Srrm2, Dll3, Tuba1b, Ercc3, Nradd, Ddx24, Chst10, Iah1,
Pth2r, Pbld1, Dao, Sms, Tat, Psme3ip1, Acp3, Tpsb2, Cavin3, Avpr1a, Sap30bp, Spock1, Rpl32, Tst, Apoe, Ibsp, Tnfsf12, Araf, Use1, Slc7a9, Slc38a2, Eif4e2, Alpk3, Comt, Gsta3,
Syt11, Fbp1, Kcnt1, Orm1, Plg, Exosc2, Nupr1, Crmp1, Grik5, Gstp1, Leng9, Zp3, Vamp2, Ppp4r3a, Ptafr, Eef1b2, Slc6a18, Banf1, ARD1, Bcar3, Pcsk7, Ccr5, Asic4, Asxl1, Psma6,
Rpl10, Tln2, Nfkb1, Arf5, Flna, Gsta2, Pcmtd2, Ephx1, Adam10, Klf4, Zeb1, Alas1, Copb2, Slurp1, Acsm2, Pip5k1c, Klf15, Serpini2, Rps10, Mgst1, Rpl29, Naxe, Atp1a3, Degs1, Slc4a1,
Herpud1, Pkd2, Gda, Pcna, Rpl6, Mtarc2, Ndufb8, Sult2a1, Srcin1, Vps33b, Psme1, Dus1l, Il6r, Foxa3, Cyp1b1, Kmt2b, Akap4, Ephx2, Capn9, Slc2a2, Ccng1, Pcp4l1, Glod5, Scarb1, Rita1,
Sars1, B3gnt7, Fetub, A2m, Plat, Cenpi, Gtf2b, C3, Atp7b, Rpl35a, Mgat1, Mrpl17, Olr1, Nr0b2, Slc28a1, Anpep, Slc14a2, Amacr, Mcpt1, Vps29, Stmp1, Mapk14, Gpx3, Zfp280d, Popdc2,
Tacr1, Echs1, Gphn, Ptpn7, Sh2b1, Nt5m, Ube2b, Pts, Usp2, Ca3, Klf9, Scn4a, Hal, Cckar, Pgs1, Clybl, Maml2, Uox, Tnfrsf11b, Ghdc, Pon1, Marchf9, Prickle3, Ceacam3, Cd302,
Abcb11, Hrk, Bsg, Slpi, Fcna, Chrna1, Rcl1, Faap24, Pkdcc, Odc1, Serpina3c, Gjb1, Pklr, Rpl39, Gna15, Lage3, Inpp5b, Khk, Unc5a, Slc10a1, Isg20l1, Adra2b, Zfp787, Gpha2, Srd5a2,
Setd1a, Stx1b, Acadl, Ang, Slc7a12, Adra1b, Cyp17a1, Peli1, Eif2s1, Abtb2, Csad, Ccdc174, Pah, Pabir1, Cfap20, Ace, Kcnj5, Gorasp1, Psmb3, Cyp1a1, Capn15, Pcyt1a, Baat, Babam2, Ppp1r3c,
Vps51, Slc26a8, Kti12, Psmd3, Nup188, Il2rb, Sar1b, Sec22b, Cdo1, Katnbl1, Rpl10a, Tmem256, Galnt5, Adam15, Mbd3, Mat1a, Mag, Adh1c, Rps17, Mtarc1, RGD1565157, Cpn1, Adra1d, Prap1, Papss1,
Rps6, UGT1A6, Tsku, Emc6, Pfdn1, Thpol1, Nr1i2, Mfsd2a, Nptxr, Sst, Slc7a7, Dpf1, Kcna2, Gfra3, Mgat3, Fcnb, Ptgis, Sdf2l1, Pgap6, Anapc2, Folr1, Asgr2, Smad5, Ly6g6c, Ceacam9,
Zfp536, Ca5a, Mrps5, Arg1, Sds, Myo9a, Gatad2b, Aif1

Down-regulated or lower (267):
Acaa1b, Acadm, Acadvl, Acox1, Acox2, Acsl1, Acsl4, Adhfe1, Adi1, Adtrp, Afg3l2, Auh, Ahcy, Akr1a1, Akr1c14, Alb, Aldh3a2, Aldh6a1, Anapc11, Ankrd13c, Apcs, Apoa2, Apoa5, Apoc1, Arf4,
As3mt, Atp5f1a, Atp5f1c, Atp5f1d, Atp5mc1, Atp5mc3, Atp6ap2, Azgp1, Bcap31, Bkgd, Bzw1, C13h1orf115, C2, C4bpa, Canx, Ccl6, Cdc50a, Cdv3l1, Cept1, Cert1, CES5, Cideb, Cisd1, Clpx, Clu,
Cmpk1, Cope, Cp, Cpb2, Cpt1a, Crym, Cth, Ctsc, Ctsh, Cxcl12, Cxxc5, Cycs, Cyp1a2, Cyp2c11, Cyp2c22, Cyp2c6, Cyp3a18, Cyp3a23-3a1, Cyp51, Cyp7a1, Dcxr, Decr1, Depp1, Dgat2, Dhtkd1,
Dlc1, Dnase1l3, Dnpep, Dstn, Eci3, Eif5, Enpp3, Erlin1, Esd, F10, Fabp1, Fabp7, Fads1, Fbxo9, Fgb, Fkbp11, Ftcd, Fth1, Fzd5, G0s2, G6pc1, Gars1, Gbe1, Gckr, Gdi2,
Gnmt, Grhpr, Grpel1, Gstm1, Gstt3, Gys2, Hacl1, Hadhb, Hao2, Hibadh, Hmgcs1, Hmgn1, Hnrnpm, Hrg, HSD3B, Hspa5, Id2, Immt, Insig2, Itih4, Itpa, Kank1, Kdelr2, Klkb1, Kynu,
Lamp2, Lamtor2, Laptm4b, Lcat, Ldha, Ldhal1, Lgals8, LOC120101643, LOC120102456, LOC685548, Lrp1, Mal2, Map2k5, Marchf6, Mdh2, Mif, Mogs, Mpc1, Mrfap1, Mrpl16, Mrpl28, Mrpl43, Mrps23, Msmo1, Mxd4,
Ndufa3, Ndufa5, Ndufb10, Ndufb11, Ndufv2, Nedd8, Nfe2l2, Nfib, Nipsnap3a, Nit2, Nr1h3, Nr1h4, Nrep, Nsdhl, Nudt7, Oaf, Optn, Osgin1, Otc, Pacc1, Park7, Pcbp1, Pck1, Pdia3, Pdia4,
Pemt, Pex19, Pgk1, Pgrmc1, Pgrmc2, Pigr, Pnrc1, Pon2, Ppa1, Prdx1, Prdx4, Prelid1, Prkd3, Proc, Prodh1, Prph, Psmb4, Pttg1ip, Pxmp2, Pyroxd2, Rab5if, Rarres2, Rbis, Rnase4, Rpl12,
Rpl23, Rps11, Rps19, Sc5d, Scp2, Sdf4, Sdhd, Selenof, Selenop, Sephs2, Serp1, Serpina11, Serpind1, Shfl, Sigmar1, Slc16a1, Slc19a2, Slc22a18, Slc27a2, Slc40a1, Smap2, Smim14, Smpd1, Snw1, Spcs3,
Spp2, Ssna1, Ssr2, Ssr3, Stac3, Stard10, Stradb, Stt3b, Sult1a1, Sult1e1, Sumo3, Sypl1, Tbca, Tcp1, Tgoln2, Tmed2, Tmed7, Tmed9, Tmem176a, Tmem205, Tpt1, Tram1, Trappc13, Tsc22d1, Tspan12,
Tubb4b, Txnip, Ubl3, Ugdh, Ugp2, Uqcrc2, Urah, Urod, Vdac2, Vegfa, Vtn, Wbp2, Wfdc2, Yipf1, Yipf5, Zfp36l1, Zfp598
